Gene set: SHC1
Species: Homo sapiens
Database: Enrichr library LINCS L1000 CRISPR KO Consensus Sigs
Set type: genes differentially expressed after knockdown, knockout, mutation or overexpression of the named gene
Resource: https://maayanlab.cloud/sigcom-lincs/#/Download

Up-regulated or higher (242):
ABCC5, ABLIM1, ACKR3, ACSL1, ADAMTS5, ADGRE1, ADH1B, ADIPOR2, ADM, AEBP1, AGAP1, AHCYL1, AKR1B10, AMOTL2, APOBEC3A, ARHGAP44, ASS1, ATF4, BLNK, BPTF, BRD2, C1QA, C1S, CADM1, CALCOCO2,
CARMIL1, CASP1, CASP7, CAST, CBX1, CCN3, CCNL1, CD14, CDA, CDK5RAP3, CDR2L, CEACAM7, CITED2, CLCA4, CNN3, COL11A1, COL4A1, COL5A1, COL5A2, CP, CPA4, CRABP2, CRISPLD2, CSRP2, CTBP2,
CTH, CTSA, CTSV, CXADR, CXCL10, CYP17A1, CYP1A1, DAAM1, DCLK1, DDIT3, DEPP1, DNAJB2, DNMBP, DUOX2, EDN1, EFHD1, EIF2AK3, EIF3A, EIF4G1, ENAH, ENPP2, EPB41L3, EPHB2, EXT1, EZR,
F3, FADS3, FGF9, FGFBP1, FNDC3B, FZD5, GAB2, GADD45B, GAPDH, GATA6, GBP1, GBP2, GDF15, GDPD3, GPNMB, GSE1, GSTA1, HILPDA, HLA-E, HMOX1, HPSE, HSPA2, IER2, IFI27, IFI44L,
IFITM1, IGFBP5, INHBB, INSR, IRF9, JAG1, JAM3, JMJD6, JUNB, KCNK3, KDM5D, KIF5C, KLF2, KLF4, KLF6, KLHL9, KRT23, KTN1, LAP3, LGALS3, LIMA1, LRRC32, LRRC59, LYN, MAB21L1,
MAFB, MAGEA3, MAGEA6, MAP7, MAPRE2, MARCKS, MED1, MID1, MLANA, MLXIP, MMP1, MMP10, MSX1, MX1, MXI1, MYH9, MYLIP, MYO1D, MYO5A, MYO6, MYOF, NCK1, NCOA3, NDRG1, NEDD9,
NFKBIA, NOP53, NRCAM, NUPR1, OSR2, OXTR, PALLD, PAWR, PAX5, PCDH9, PDGFA, PEG10, PFKL, PHLPP1, PI3, PIEZO2, PLAAT3, PLAAT4, PLEKHM1, PMEL, PODXL, POLG2, PPFIA1, PPFIBP2, PPL,
PPP1R15A, PSMB9, PTGER4, PUF60, RAB11FIP1, RBPJ, REG3A, RELB, RGS5, RHOB, RHOBTB3, RND3, RNF167, RNPS1, RPL13A, RPS4Y1, RRAGC, RRAGD, RRAS2, RSRC2, RTP4, RXRA, S100A10, SASH1, SAT1,
SERINC5, SERPINB2, SERPING1, SLC2A10, SLC39A14, SLC7A7, SMPDL3A, SNAI2, SOX4, SPINK1, SPINK4, STAT1, STC2, STX7, SYT17, SYTL2, TAGLN, TAOK3, TBX2, TCF7L1, TIMM22, TIMP2, TNFSF10, TRIM22, TRIOBP,
TSC22D2, TSPAN12, UBE2L6, UBL3, UGT2B17, UPK1B, USP18, USP7, VAT1, VLDLR, VTCN1, VWF, WDR45B, WIPI1, WNT4, ZDHHC6, ZNF395

Down-regulated or lower (244):
PRSS21 KMO NME4 TSPAN13 AP1S1 SLC15A2 TACSTD2 APOD HMGB3 AQP1 MAPK13 GCHFR PSD3 TXNDC9 BCL2A1 PLGRKT SLC1A1 TOMM34 SLITRK5 NPY1R ATP5F1D NEK2 PIGC TNFAIP8 MPZL2
TM4SF1 SLC25A37 PRKAR1B PDE2A MLF1 ITGA6 UROD SLC20A1 GRAMD1C DENND1B CASP2 NT5E HOMER1 CDCP1 NMU PRUNE1 HBB DNM1L MS4A4A SELENBP1 HMG20B PDE4D TMEM63A CENPF SAP30
PLEKHA5 ACVR1 AQP3 TM7SF3 A2M MYBL1 CNPY3 MRPL34 PON2 COCH ANPEP SLC30A1 PERP SVIL CRABP1 SQOR ZNF652 EDEM3 HMGA1 KYNU SYNGR3 ELK3 PHLDA1 SELENOW GPX7
AREG CEP170 ALCAM PLAUR TMEM158 DUSP22 AZGP1 SCML1 IL10RA CHI3L1 BAG2 LTB CLIC2 SNUPN SCG5 ECH1 SPINT2 NRGN UAP1 BCL11A DCAF6 CST3 OSBPL3 HOPX DESI2
PCOLCE G3BP2 UCHL5 MUC5B TFPI2 SACS CD96 DCSTAMP FN1 CSGALNACT1 CREM DOCK4 CYTL1 SLC43A3 RNF128 TPBG RAB29 SERPINF1 TSNAX EPCAM PLEKHO1 KCNN4 PEG3 CHRDL1 LMO3
HLA-DOB CD52 COBL COL14A1 MSR1 PLK1 RBP1 LY75 TPK1 SRPK1 SDC2 FZD1 KRT18 MSMO1 SOX9 IL7R FABP4 EHBP1L1 TIMP1 TSPAN1 CD200 PDGFC TIMM17B ADAM8 KIF2A
GREM1 AIDA APOC1 ADGRG6 CPVL RFX5 NRP1 UQCR11 KIF14 PPA2 LYZ GPSM2 RACGAP1 SMYD2 TFPI PLCB1 CYBA BCL11B TSPYL5 RGS1 ACAT2 GPR183 SYNM NELL2 CNIH1
ANP32E SCYL3 DNAJA3 LBR EIF5A NEFH SMARCA2 GALNT7 DCK CSRP1 SNCA PCP4 RELN SORBS1 LAMP5 CACYBP TNFAIP6 RAMP1 IL17RB CXCR4 EMILIN1 CNIH3 DEGS1 ENPP1 IL13RA2
ATP1A2 UCK2 CCL22 CDKN2C CDC42 MANSC1 PBX1 ASPM ADA2 ATP2A2 FAM20B LPL JCHAIN EDN3 MDFIC SLC38A1 PENK TCIM FZD10 FASN OPN3 NQO1 ZBTB18 PKIA HSPA8
SUCO LAMP3 FCER1A SLA CTPS1 GALC IGF1 DES CRLF1 MIF RBP4 ALOX15B SRGN BAG3 WIF1 TSPAN8 STEAP1 THYN1 CKS1B
